# CPC020 HT29 6H-chlorpromazine-10.0

Organism: Homo sapiens
Source: Enrichr library LINCS L1000 Chem Pert
Set type: genes differentially expressed after treatment with a drug or compound
Resource: https://clue.io/

Up-regulated or higher (6):
- ARHGAP28 (Rho GTPase activating protein 28)
- CA12 (carbonic anhydrase 12)
- NOTCH1 (notch receptor 1)
- DSG2 (desmoglein 2)
- NAXD (NAD(P)HX dehydratase)
- BATF (basic leucine zipper ATF-like transcription factor)

Down-regulated or lower (1):
- MAPKBP1 (mitogen-activated protein kinase binding protein 1)
